# SLC6A11

Organism: Homo sapiens
Source: Harmonizome dataset LINCS L1000 CMAP CRISPR Knockout Consensus Signatures
Set type: gene perturbation
Association: gene-gene associations by differential expression of gene A following perturbation of gene B
Measurement: gene expression by L1000 assay

solute carrier family 6 (neurotransmitter transporter), member 11. Gamma-aminobutyric acid (GABA) is a major inhibitory neurotransmitter. GABAergic neurotransmission is terminated by the uptake of GABA into the presynaptic terminal and the surrounding astroglial cells by sodium-dependent transporters, such as SLC6A11 (Borden et al., 1994 [PubMed 7874447]).[supplied by OMIM, Nov 2010] (NCBI Entrez Gene Database, 6538)

Increased expression (249):
LTF SCGB2A1 CASP10 F2RL1 CRIP1 NAT1 H2AC6 TSPAN8 LCN2 CHP1 AKAP12 STEAP1 CA2 BIRC3 SLC4A4 H1-2 H2BC5 CSTA OXA1L STK10 HSPA2 TUBB2A TNFSF10 ADD3 EVI2A
PROM1 CLEC2B IL1R2 ALDH1A1 RHOB XIC IFI27 SAV1 MYRF SERPINB2 ADM EFNA1 KHDRBS3 SCGB1D2 DDIT3 KLK10 NVL OCRL FCGBP LGALS13 DDX11 WFDC2 IL6ST SLC1A1 GCNT3
NFE2L2 SHTN1 PKP2 CXCL3 CALML5 ELL2 ABLIM1 CXCL1 ETNK1 RMND1 CXCL5 H2AC8 SNHG32 RSL1D1 KLK6 S100A7 SULT1C2 COMMD3 MT1E DMTF1 CRK CXCL8 EAPP MAP4K4 TSLIG2
SLC25A46 HSPA6 ASRGL1 CHST15 GJA1 GBA3 CXCL2 FA2H MTUS1 LGALS2 SAT1 MCAM DRC9 TEX10 PIP BAMBI PDZK1IP1 SMPDL3A ICAM2 CCNE2 NEU1 TKTL1 SNRK BPHL SPON1
CA12 SCUBE2 TGFA SLC3A1 LYRM1 MUC4 MARCKS KLK8 SPARCL1 H2AC25 COG7 TPD52 SERPINB1 PDCD4 RGS10 ISG20 GPRC5C MYB GPRC5A ADPRM ARG1 CD69 KLK7 ACVR1B WAC
PDZK1 SLC38A2 EAF2 PRPF4 CASP7 FAM234B CDH1 SCGB2A2 TSPAN1 GATA6 ATXN3 KDELR3 CCL15 CP RALA ABCG2 TICAM1 VNN1 DDX6 PTPRZ1 LPAR6 IRF6 IMPA1 BMX DNAJB4
KLHL24 COG2 CASP1 SLC44A4 MT1X MYOF FSCN1 BCL2A1 DNAJB9 CCL20 PGF SLAMF7 PPP1R15A SAR1B PLEKHF2 GALNT14 IFIT1 RCHY1 COPS2 EPCAM FCN1 MT1H MT1HL1 PRMT5 KIAA0040
CTH PARP12 PTPRG GPX1 CAV2 CCRL2 UPP1 TLR4 HILPDA GSTO1 CD48 KRT14 SNAI2 RCAN2 PLAAT4 H2BC9 TSPAN12 ZNF189 ATP6V1D RPP40 MACIR GRB14 TFF1 PITX3 TJP2
NRIP3 GASK1B PMAIP1 BBOX1 ANXA2 ANGPT2 ARHGAP12 NAB1 PECR LIAS RFK HOXB7 PLP1 FRMD4B AQP9 EGR1 MVP RAB20 VAMP8 DHDDS CFB KCNJ15 RABGAP1L SLC25A16 RRAS2
AFF4 STXBP6 RELB ATP6V1E1 NSG1 SLPI NDUFB5 SERPINB8 ARK2N UGT2A3 EGOT RRAD LIMA1 C21orf91 DUSP5 RBM47 NFIL3 MICB IFIH1 LORICRIN PI3 FGFR1 FZD7 TBC1D9

Decreased expression (250):
GNAS, RPS4Y1, CTSZ, EIF1AY, PDGFC, IGFBP5, PCP4, KDM5D, SEMA3C, TIMP3, SOX11, RASA4, KRT7, TMEM158, SFRP1, GOLGA8A, ARHGEF40, FBP1, CHGB, SIRT3, FBXO21, FZD2, MMP2, CXCR4, TNS1,
LIMCH1, LMO3, AMIGO2, DKK3, SLIT2, LDOC1, SLC24A3, CES1, TNS3, MN1, TIMP1, PRKCA, SMARCC2, ZBTB16, TGM2, COMT, MEIS2, NES, TBL1X, CIT, ADGRL2, RHOBTB3, PHACTR2, LTBP1, CD99,
DPYSL3, MYH11, ATP2A2, AREG, RAC1, MELK, HMGB1, HOPX, NT5DC2, DDX3Y, APLP2, FBN2, NR2F1, MAPKAPK5, CTPS1, TENT4A, IRAK1, LRP8, ZNF512B, TGFBI, RTL8C, SFTPB, OBSL1, DYNLL1, KRT18,
NCOA3, NFATC3, LRP1, FBLN1, CBR3, KIF14, G6PD, FAM50A, NIBAN1, STUB1, KCNK3, LPCAT1, PLAT, SLC38A1, CBX5, LY6E, PTN, STK25, PDLIM7, ZNF589, PDE8B, LGR4, PTGIS, GNG11, GPSM2,
CYP4B1, CHI3L1, NIT1, PBX1, LRRFIP1, ELF5, WT1, BRD4, FHL1, CD81, SRC, MAP3K5, FSTL1, LSS, ALOX5, C1QA, MGP, NELL2, XPO7, MFAP4, SFTPA2, MECP2, TRIO, MMP1, DNMT1,
PRRC2B, PCBP2, HNRNPA0, HNRNPA3, OLFM4, RBBP7, GLS, ZMIZ1, TYMS, TAOK3, XYLT1, RB1, AKR1C2, INPPL1, ANPEP, ABCC3, SPOCK1, HPGD, MYBL1, ENGASE, TSPO, MYL9, DUSP4, CBS, CTSF,
SQLE, ESPL1, FGG, AGR2, CUX1, CDC42EP3, ZBED1, CDC25B, ORAI2, PLTP, MXRA5, LSM5, BCAP31, PLAGL1, FOXM1, COL4A3, PLXNA1, DPY19L1, PENK, KANK2, CDK2AP1, TENT5A, TTC3, AUTS2, NCAPD3,
APH1A, MACROH2A1, BEX1, SERPING1, CEACAM6, WWC3, HNRNPA2B1, AP3D1, EHD3, CAMK1, PTPN11, NPTX1, MSL1, PRKDC, LMOD1, AKAP7, ACTB, MPRIP, ANXA5, ATG9A, PLPP3, ATRX, PWWP3A, SKP2, SLC7A1,
ELN, GGH, MPPED2, PDE10A, MOXD1, SMAD7, COL14A1, SPRR3, CHD4, ELP1, SLC6A14, NPY, HNRNPM, CAMKK2, ASS1, RTN2, PCDH9, CFD, ANKRD11, NACC2, PPP2R5E, C1QB, PTPRO, CYP11B1, PAM,
MTF2, LCP1, DROSHA, PRELP, GRHPR, SETBP1, KIAA0232, CACNA2D2, CORO1B, PLXNB3, DAZAP1, PLCB3, TRIM44, MAEA, NFIB, EIF4G1, TXLNA, AKR1B1, HMGB3, RPS6KA2, RTL8A, LRRN3, ACTC1, CDO1, ADAT1

Link: https://ncbi.nlm.nih.gov/gene/6538
